Organism: Homo sapiens
Source: Enrichr library LINCS L1000 Chem Pert
Set type: genes differentially expressed after treatment with a drug or compound
Resource: https://clue.io/

Up-regulated or higher (152):
ADAMTS8, ADCY9, AFF1, AKAP13, ARHGAP19, ARHGAP22, ARHGAP33, ARHGAP35, ATP6V0A1, CALU, CCL17, CD44, CHD8, CLCN7, CLCNKB, COCH, CPSF7, CTSS, CXCR5, DIMT1, DLEC1, DPT, DPYSL4, DTNA, DTX2,
EN1, ETF1, FAM234B, FERMT2, GJD2, GYG2, HAVCR1, HBB, HMOX1, HNRNPA3, HSPG2, HTR5A, HUNK, HUS1, ICAM2, ID3, ID4, IDH3A, IDH3B, IDS, IFI44L, IFNW1, IGF2R, IGFALS, IL12A,
IL17RC, IL22RA1, INE1, ITCH, ITGA10, ITGA2B, ITGA8, ITIH3, ITM2B, ITPK1, ITPR1, JUN, KAT8, KBTBD11, KCND3, KCNJ3, KCNMA1, KDM4A, KERA, KIAA0509, KIF18B, KIF22, KLHL20, KRIT1, KRT19P2,
KRT31, LMO4, LMX1B, LOX, LPCAT4, LRP3, MAP2K2, MAP4K5, MEIS3P1, MIS18A, MPP3, MT1G, MTMR7, NBR1, NCR3, NEU2, NOS2, NOX4, NPAS1, NPAS2, NPHS1, NPM1, NPR2, NPRL3, NPTN,
NQO2, NR4A3, NRP1, NRSN2, NRTN, NRXN3, NTRK2, NUSAP1, OGT, OPRPN, OR7E47P, P2RY14, P2RY2, PATJ, PCMT1, PGGT1B, PID1, PIP4K2A, PKP3, PNOC, PPFIBP2, PPIA, PPP1R7, PRDM5, PRKCI,
PRPF18, PRPSAP2, PSG1, PTMA, QKI, RBCK1, RENBP, RETSAT, RPAIN, RTN3, SEC63, SULT1E1, SYNRG, TADA3, TAF6, TAPBPL, TCF12, TCP10L, TCP10L3, TM9SF1, TMEM161A, UCP3, ULK2, WFDC8, ZBTB24,
ZNF329, ZWILCH

Down-regulated or lower (111):
SMIM8 CYP3A5 DSC3 CEP83 ALDH6A1 BBS4 HADHB ARF1 ASIC3 TMEM258 ARPC2 ESRRA EML3 FBXO11 USP14 AGK DFFA ESS2 TSPAN3 ASH1L CDV3 STAT5B AMACR PROS1 ATP2C1
APBB2 HROB AMPD3 NR1H2 CARD10 CHD3 PGM1 HPRT1 FKBP4 DAXX CASP3 CPNE6 CALML5 RHOV CD8A PAPPA2 RPL39L PTK2B ANKRD55 HNRNPH2 CAPZA2 AQP1 EIF4EBP1 BTG3 OXCT1
BNC1 ARIH2 SLC25A14 HAND2 GNA11 CCL19 BTC CENPC CENPM COMT BABAM2 ZNF586 DTNB ACACA JADE2 CALM1 PAK6 SKIC2 SOX11 GFER DKC1 CD86 RAP1GAP RFX5 INPP1
PSME2 EHD1 EHMT1 ATXN7L1 CRB1 ATG9A CFLAR DCTN1 CTNND1 TIMP2 CHIC2 ASGR2 HIKESHI CCL5 AKR1C1 BRCA2 DNAI2 GNPDA1 AP3S2 CHI3L1 JMJD6 CNPPD1 CCHCR1 ABCF1 RAB27A
B3GALT1 GCAT PSMD2 CCND3 ATP6V1D CRY1 ELF5 GATA3 SCP2 ASB1 GAD1

Gene set: CPC009 A549 24H-BRD-K83670234-10.0
